Organism: Homo sapiens
Source: Harmonizome dataset Tahoe Therapeutics Tahoe 100M Perturbation Atlas
Set type: drug perturbation
Association: gene-drug perturbation associations by differential expression of gene following drug perturbation
Measurement: gene expression by RNA-seq

Increased expression (83):
- NLGN1 (neuroligin 1)
- SERPINE1 (serpin family E member 1)
- PDE4D (phosphodiesterase 4D)
- GBE1 (1,4-alpha-glucan branching enzyme 1)
- FAM13A (family with sequence similarity 13 member A)
- GAPDH (glyceraldehyde-3-phosphate dehydrogenase)
- STC1 (stanniocalcin 1)
- NAP1L1 (nucleosome assembly protein 1 like 1)
- LIMCH1 (LIM and calponin homology domains 1)
- USP34 (ubiquitin specific peptidase 34)
- SEMA3A (semaphorin 3A)
- DPYD (dihydropyrimidine dehydrogenase)
- NKTR (natural killer cell triggering receptor)
- CDH11 (cadherin 11)
- TXNRD1 (thioredoxin reductase 1)
- ERO1A (endoplasmic reticulum oxidoreductase 1 alpha)
- AKAP13 (A-kinase anchoring protein 13)
- DOCK4 (dedicator of cytokinesis 4)
- RORA (RAR related orphan receptor A)
- DST (dystonin)
- P4HA1 (prolyl 4-hydroxylase subunit alpha 1)
- RBM39 (RNA binding motif protein 39)
- NCOR1 (nuclear receptor corepressor 1)
- VMP1 (vacuole membrane protein 1)
- KDM2A (lysine demethylase 2A)
- HSP90AB1 (heat shock protein 90 alpha family class B member 1)
- EFNA5 (ephrin A5)
- AFF4 (ALF transcription elongation factor 4)
- ARHGAP32 (Rho GTPase activating protein 32)
- HSP90B1 (heat shock protein 90 beta family member 1)
- DSCAM (DS cell adhesion molecule)
- ERRFI1 (ERBB receptor feedback inhibitor 1)
- TRIO (trio Rho guanine nucleotide exchange factor)
- CD55 (CD55 molecule (Cromer blood group))
- KMT2C (lysine methyltransferase 2C)
- ASPH (aspartate beta-hydroxylase)
- CTNNA1 (catenin alpha 1)
- CTNND1 (catenin delta 1)
- SBF2 (SET binding factor 2)
- PUM2 (pumilio RNA binding family member 2)
- ZNF292 (zinc finger protein 292)
- RAD51B (RAD51 paralog B)
- SEC31A (SEC31 homolog A, COPII component)
- P4HB (prolyl 4-hydroxylase subunit beta)
- ANKRD12 (ankyrin repeat domain 12)
- MYH9 (myosin heavy chain 9)
- NFAT5 (nuclear factor of activated T cells 5)
- EGFR (epidermal growth factor receptor)
- ARHGAP5 (Rho GTPase activating protein 5)
- PRRC2C (proline rich coiled-coil 2C)
- GRB10 (growth factor receptor bound protein 10)
- FNDC3A (fibronectin type III domain containing 3A)
- FNIP1 (folliculin interacting protein 1)
- LOC112694756 (uncharaterized LOC112694756)
- MBNL1 (muscleblind like splicing regulator 1)
- PTK2 (protein tyrosine kinase 2)
- GOLGA4 (golgin A4)
- SETD5 (SET domain containing 5)
- NALF1 (NALCN channel auxiliary factor 1)
- SND1 (staphylococcal nuclease and tudor domain containing 1)
- PITPNC1 (phosphatidylinositol transfer protein cytoplasmic 1)
- CDK6 (cyclin dependent kinase 6)
- MMAB (metabolism of cobalamin associated B)
- CALM2 (calmodulin 2)
- EXT1 (exostosin glycosyltransferase 1)
- EZR (ezrin)
- ELL2 (elongation factor for RNA polymerase II 2)
- TCF7L2 (transcription factor 7 like 2)
- ROBO2 (roundabout guidance receptor 2)
- B2M (beta-2-microglobulin)
- NF1 (neurofibromin 1)
- ANKRD17 (ankyrin repeat domain 17)
- VIM (vimentin)
- ZFAND3 (zinc finger AN1-type containing 3)
- LRBA (LPS responsive beige-like anchor protein)
- TNKS (tankyrase)
- YWHAB (tyrosine 3-monooxygenase/tryptophan 5-monooxygenase activation protein beta)
- HERC4 (HECT and RLD domain containing E3 ubiquitin protein ligase 4)
- CDC42BPA (CDC42 binding protein kinase alpha)
- UBR5 (ubiquitin protein ligase E3 component n-recognin 5)
- PPP2R5C (protein phosphatase 2 regulatory subunit B'gamma)
- ARID4B (AT-rich interaction domain 4B)
- SRRM2 (serine/arginine repetitive matrix 2)

Decreased expression (100):
- FN1 (fibronectin 1)
- JMJD1C (jumonji domain containing 1C)
- PTMA (prothymosin alpha)
- LMO7 (LIM domain 7)
- ITGA6 (integrin subunit alpha 6)
- CXCL8 (C-X-C motif chemokine ligand 8)
- GMDS (GDP-mannose 4,6-dehydratase)
- HNRNPA2B1 (heterogeneous nuclear ribonucleoprotein A2/B1)
- HSP90AA1 (heat shock protein 90 alpha family class A member 1)
- RPLP1 (ribosomal protein lateral stalk subunit P1)
- LPP (LIM domain containing preferred translocation partner in lipoma)
- SGIP1 (SH3GL interacting endocytic adaptor 1)
- PRKCA (protein kinase C alpha)
- FNDC3B (fibronectin type III domain containing 3B)
- ATP11A (ATPase phospholipid transporting 11A)
- PABPC1 (poly(A) binding protein cytoplasmic 1)
- RPS16 (ribosomal protein S16)
- HMGA2 (high mobility group AT-hook 2)
- PEG10 (paternally expressed 10)
- ARID2 (AT-rich interaction domain 2)
- NKD1 (NKD inhibitor of Wnt signaling pathway 1)
- SNX9 (sorting nexin 9)
- GOLGB1 (golgin B1)
- CEMIP (cell migration inducing hyaluronidase 1)
- NAV2 (neuron navigator 2)
- AKAP12 (A-kinase anchoring protein 12)
- SEMA3D (semaphorin 3D)
- NDRG1 (N-myc downstream regulated 1)
- CADM2 (cell adhesion molecule 2)
- MYO10 (myosin X)
- HSPA5 (heat shock protein family A (Hsp70) member 5)
- MT2A (metallothionein 2A)
- ATRX (ATRX chromatin remodeler)
- RNF213 (ring finger protein 213)
- RBM25 (RNA binding motif protein 25)
- PCBP2 (poly(rC) binding protein 2)
- BBX (BBX high mobility group box domain containing)
- RABGEF1 (RAB guanine nucleotide exchange factor 1)
- FTH1 (ferritin heavy chain 1)
- RPLP2 (ribosomal protein lateral stalk subunit P2)
- ANXA2 (annexin A2)
- ATXN1 (ataxin 1)
- MAML2 (mastermind like transcriptional coactivator 2)
- VCL (vinculin)
- ADAMTS6 (ADAM metallopeptidase with thrombospondin type 1 motif 6)
- PPFIBP1 (PPFIB scaffold protein 1)
- EGR1 (early growth response 1)
- TTC3 (tetratricopeptide repeat domain 3)
- ANKHD1 (ankyrin repeat and KH domain containing 1)
- RPL37 (ribosomal protein L37)
- RPS8 (ribosomal protein S8)
- ARFGEF2 (ARF guanine nucleotide exchange factor 2)
- ZBTB20 (zinc finger and BTB domain containing 20)
- FMNL2 (formin like 2)
- STAG2 (STAG2 cohesin complex component)
- SMURF1 (SMAD specific E3 ubiquitin protein ligase 1)
- ATF6 (activating transcription factor 6)
- KTN1 (kinectin 1)
- ZNF608 (zinc finger protein 608)
- RPL23 (ribosomal protein L23)
- TMSB10 (thymosin beta 10)
- AGAP1 (ArfGAP with GTPase domain, ankyrin repeat and PH domain 1)
- KANSL1 (KAT8 regulatory NSL complex subunit 1)
- SP100 (SP100 nuclear body protein)
- KAT6B (lysine acetyltransferase 6B)
- UBE2K (ubiquitin conjugating enzyme E2 K)
- OSMR (oncostatin M receptor)
- KHDRBS1 (KH RNA binding domain containing, signal transduction associated 1)
- MACF1 (microtubule actin crosslinking factor 1)
- CD44 (CD44 molecule (IN blood group))
- KRT8 (keratin 8)
- ENO1 (enolase 1)
- MYO1E (myosin IE)
- RAB2A (RAB2A, member RAS oncogene family)
- TBC1D8 (TBC1 domain family member 8)
- ATP2B1 (ATPase plasma membrane Ca2+ transporting 1)
- EIF1 (eukaryotic translation initiation factor 1)
- PDE10A (phosphodiesterase 10A)
- HNRNPK (heterogeneous nuclear ribonucleoprotein K)
- TPT1 (tumor protein, translationally-controlled 1)
- TPM4 (tropomyosin 4)
- ARRDC3 (arrestin domain containing 3)
- PHF3 (PHD finger protein 3)
- RPL26 (ribosomal protein L26)
- CARD16 (caspase recruitment domain family member 16)
- ITGB1 (integrin subunit beta 1)
- ARIH1 (ariadne RBR E3 ubiquitin protein ligase 1)
- HUWE1 (HECT, UBA and WWE domain containing E3 ubiquitin protein ligase 1)
- SLTM (SAFB like transcription modulator)
- WASF2 (WASP family member 2)
- CHCHD2 (coiled-coil-helix-coiled-coil-helix domain containing 2)
- SNTB1 (syntrophin beta 1)
- RPS6 (ribosomal protein S6)
- CANX (calnexin)
- MYCBP2 (MYC binding protein 2)
- NPC1 (NPC intracellular cholesterol transporter 1)
- MAP4K4 (mitogen-activated protein kinase kinase kinase kinase 4)
- XRN2 (5'-3' exoribonuclease 2)
- ZSWIM6 (zinc finger SWIM-type containing 6)
- PGK1 (phosphoglycerate kinase 1)

Gene set: Ornidazole_NCI-H596
Ornidazole perturbation in NCI-H596 cell line (Tahoe Therapeutics)
